Organism: Homo sapiens
Source: CM4AI KOLF21J CRISPRi Gene Perturbation Atlas, Harmonizome

Up-regulated genes (203):
TRAPPC4, AANAT, SMIM36, FOXF1, S100P, PNLIPRP2, LGALS4, MAGIX, FSHR, TUBA3E, CORO6, ALOX15, ST6GALNAC2, FAM3D, ADAM18, TEX13C, MPC1, ADD2, C9, CX3CL1, CEACAM20, KCNJ8, POU4F1, ALPG, GALNT9,
LGI1, TIGD3, LPAR2, ASPNAT, HTD2, CDCA7L, AKR1B15, ENDOU, VSIR, LGALS2, CST7, LY6G5C, SCRT1, GRIA2, MAB21L2, SLCO1C1, HUS1B, LMNTD1, IDUA, SGCE, CARD16, IL17REL, LPO, EFCAB9, ICAM2,
TMPRSS11A, TGM7, DEFB108B, WDR38, FGF16, LBH, SHE, ASPA, GGTA1, NUDT18, NLRP6, SPATA7, UCN, GAB4, SLC25A28, CCDC138, CRB1, FOXD1, CA4, USP26, OASL, TMEM183A, ZMAT1, SLC18A3, BTN1A1,
SPINK9, KAZALD1, SOSTDC1, NFILZ, CYBB, ITGAM, GYPB, KCNN4, EGR2, WBP2NL, OR2F1, CHRNG, GMFG, ZNF430, RBMXL3, NMBR, CD80, TP53INP2, CNR1, GLRA3, PDZK1, IZUMO4, TBC1D3B, HTATIP2, LOC114841035,
PTCRA, TSLIG3A, KRTAP5-2, PRXL2A, GZMM, C5orf46, IL22RA1, GOLGA8R, C5orf58, CYP2C19, AVP, ESPNL, IFIT2, RNASE9, CD2BP2, FKBP1C, OR4D9, BSPH1, SPACA3, ARPP19, HMSD, IGFBP1, FGD4, H2BC8, S100G,
SH3TC2, ATOH8, DCN, C9orf50, RBM20, TCHH, GALNT4, MYO1G, UGT2B4, TMEM273, GPR151, SHD, WNT7B, ASB12, SLC6A13, SUN3, GARIN1A, HM13, CSF1R, PXT1, OR8D4, DQX1, FAM9C, GC, TMPRSS7,
GRXCR1, ARMCX5-GPRASP2, CIMAP1B, AKR7A3, KLK7, H3-5, STPG3, IFNE, NDP, UGGT1, SMIM20, KLHL1, DCAF4L1, ZC3H11B, DPAGT1, C22orf31, SIRPB1, TMEM107, RTP4, ADRA2A, PAX9, KCND1, KCNF1, DAO, GPR142,
BIN2, TBC1D3L, MMP1, WNT16, GIMAP8, SPDYE9, PRICKLE4, EPHA10, TDRD9, TERB2, PRAM1, FAM167A, COX7B2, PTP4A1, COX6C, NRN1, CYS1, ROPN1B, RSPH4A, SCN3A, C7orf33, PLA2G4E, CLEC14A, UCP1, MTHFD1,
ZNF493, NME5, FAM43B

Silenced gene: FKBP11
